Organism: Mus musculus (genes given as human orthologs)
Source: ChEA3 benchmark signatures
Content: genes that go up after a single transcription factor is knocked out, knocked down or overexpressed (GEO study)

Genes (210):
ABHD8 ACAT1 ACTG1 AHCY ALS2CL ANP32B AP2S1 ARHGDIA ARHGEF3 ARL4C ATP1B3 ATP5F1D ATP5F1E ATP5MC3 ATP6V0D1 B2M C1QBP CAPN3 CARD6 CASS4 CCR7 CCT5 CD2 CD27 CD52
CD53 CEPT1 CKS1B CNN2 COX5A COX7A2L CRISPLD2 DNAJC15 DOCK2 DRC1 EEF1B2 EEF1G EEF2 EIF3E EIF3I EMB EPSTI1 FABP5 FBL FDX1 FKBP1A FOSL2 FXYD5 GAS5 GLRX5
GNG10 GPSM3 GRAMD2B GSTP1 GZMA HINT1 HMGN1 HSD11B1 HSD17B11 HSP90AB1 HSPD1 HSPE1 IL18R1 IL2RA IMPDH2 IRF6 ISCU ITGB7 ITM2A ITM2B JAKMIP1 KPNA2 LCP1 LDHA LPAR6
LSP1 LTB MACROH2A1 MAF MRPL23 MYB NACA NDUFB10 NDUFB11 NDUFB5 NDUFB9 NDUFC1 NDUFS2 NDUFV2 NDUFV3 NME1 NME2 NPC2 NPM1 NR1I4 PABPC1 PARK7 PBDC1 PDE3B PEBP1
PGAM1 PKM PLEKHF1 PLXND1 POLR2K PPDPF PPIB PREX1 PRKCQ PSMG1 RASA3 RPL10 RPL10A RPL11 RPL13 RPL13A RPL14 RPL15 RPL18 RPL19 RPL21 RPL22 RPL22L1 RPL23 RPL26
RPL27A RPL28 RPL3 RPL32 RPL34 RPL35 RPL36 RPL36A RPL36AL RPL37A RPL38 RPL4 RPL6 RPLP0 RPLP1 RPLP2 RPS10 RPS11 RPS12 RPS13 RPS15 RPS18 RPS19 RPS2 RPS20
RPS21 RPS23 RPS26 RPS27A RPS28 RPS5 RPS6KA1 RPS7 RPS8 RPS9 RPSA RRAS2 S100A10 S100A11 SELENOP SELPLG SEPTIN9 SESN1 SGK1 SH3BGRL3 SHISA5 SLC25A37 SLC25A4 SLC6A19 SNHG6
SNHG8 SNRPD2 SNRPF SNRPG SNX1 SOCS3 SRGN SSH2 ST6GAL1 STAMBPL1 STAT4 STK10 STK4 STT3B TDRP TECPR1 TESC THY1 TIPARP TIPE2 TKT TLE5 TLE6 TMEM71 TMSB10
TNIP1 TOMM6 TRAF1 TRIM26 UQCR11 UQCRB UQCRH USP18 XIST YBX3

Experiment: MYB KO MOUSE GSE19528 CREEDSID GENE 2197 UP
